Organism: Homo sapiens
Source: Harmonizome dataset LINCS L1000 CMAP Signatures of Differentially Expressed Genes for Small Molecules
Set type: small molecule perturbation
Association: gene-small molecule associations by differential expression of gene following small molecule perturbation
Measurement: gene expression by L1000 assay

Increased expression (93):
- 1060P11.3
- ABCB6 (ATP binding cassette subfamily B member 6 (LAN blood group))
- ABHD4 (abhydrolase domain containing 4, N-acyl phospholipase B)
- ACOT13 (acyl-CoA thioesterase 13)
- ADM (adrenomedullin)
- AKR1B10 (aldo-keto reductase family 1 member B10)
- AKR1C1 (aldo-keto reductase family 1 member C1)
- AKR1C2 (aldo-keto reductase family 1 member C2)
- ALDH3A1 (aldehyde dehydrogenase 3 family member A1)
- ALOX5 (arachidonate 5-lipoxygenase)
- ASS1 (argininosuccinate synthase 1)
- ATP8A1 (ATPase phospholipid transporting 8A1)
- BAG2 (BAG cochaperone 2)
- BAG3 (BAG cochaperone 3)
- BID (BH3 interacting domain death agonist)
- CD55 (CD55 molecule (Cromer blood group))
- CD9 (CD9 molecule)
- CEBPB (CCAAT enhancer binding protein beta)
- CENPE (centromere protein E)
- CHI3L1 (chitinase 3 like 1)
- CLEC2B (C-type lectin domain family 2 member B)
- CRABP1 (cellular retinoic acid binding protein 1)
- CTSL (cathepsin L)
- CYP1B1 (cytochrome P450 family 1 subfamily B member 1)
- DMBT1 (deleted in malignant brain tumors 1)
- ECPAS (Ecm29 proteasome adaptor and scaffold)
- ELANE (elastase, neutrophil expressed)
- EMP2 (epithelial membrane protein 2)
- EPB41L4B (erythrocyte membrane protein band 4.1 like 4B)
- FOSL1 (FOS like 1, AP-1 transcription factor subunit)
- FRZB (frizzled related protein)
- G6PD (glucose-6-phosphate dehydrogenase)
- GABRE (gamma-aminobutyric acid type A receptor subunit epsilon)
- GAL (galanin and GMAP prepropeptide)
- GATA2 (GATA binding protein 2)
- GLUL (glutamate-ammonia ligase)
- GOLM1 (golgi membrane protein 1)
- GREM1 (gremlin 1, DAN family BMP antagonist)
- GSN (gelsolin)
- H2AC6 (H2A clustered histone 6)
- H2BC12 (H2B clustered histone 12)
- H2BC12L (H2B clustered histone 12 like)
- H2BC5 (H2B clustered histone 5)
- H2BC7 (H2B clustered histone 7)
- H2BC8 (H2B clustered histone 8)
- HERC5 (HECT and RLD domain containing E3 ubiquitin protein ligase 5)
- HMOX1 (heme oxygenase 1)
- HPCAL1 (hippocalcin like 1)
- HSDL2 (hydroxysteroid dehydrogenase like 2)
- HSPB8 (heat shock protein family B (small) member 8)
- HTATIP2 (HIV-1 Tat interactive protein 2)
- INPP4B (inositol polyphosphate-4-phosphatase type II B)
- LAMP3 (lysosome associated membrane protein 3)
- MAP3K5 (mitogen-activated protein kinase kinase kinase 5)
- MAP7 (microtubule associated protein 7)
- MAST4 (microtubule associated serine/threonine kinase family member 4)
- ME1 (malic enzyme 1)
- MLPH (melanophilin)
- MMP12 (matrix metallopeptidase 12)
- MTCL1 (microtubule crosslinking factor 1)
- MUC1 (mucin 1, cell surface associated)
- MXRA7 (matrix remodeling associated 7)
- MYH11 (myosin heavy chain 11)
- NEFL (neurofilament light chain)
- NQO1 (NAD(P)H quinone dehydrogenase 1)
- PDIA3 (protein disulfide isomerase family A member 3)
- PDZK1IP1 (PDZK1 interacting protein 1)
- PLAC8 (placenta associated 8)
- PTN (pleiotrophin)
- RAD50 (RAD50 double strand break repair protein)
- S100A8 (S100 calcium binding protein A8)
- S100A9 (S100 calcium binding protein A9)
- S100P (S100 calcium binding protein P)
- SERPINA1 (serpin family A member 1)
- SERPINA3 (serpin family A member 3)
- SERPINB5 (serpin family B member 5)
- SLC7A11 (solute carrier family 7 member 11)
- SPINK1 (serine peptidase inhibitor Kazal type 1)
- SQSTM1 (sequestosome 1)
- STAR (steroidogenic acute regulatory protein)
- TBX3 (T-box transcription factor 3)
- TCN1 (transcobalamin 1)
- TDP2 (tyrosyl-DNA phosphodiesterase 2)
- TENT5A (terminal nucleotidyltransferase 5A)
- TFF1 (trefoil factor 1)
- TNC (tenascin C)
- TPD52 (tumor protein D52)
- TPD52L1 (TPD52 like 1)
- TUBB6 (tubulin beta 6 class V)
- TXN (thioredoxin)
- TXNRD1 (thioredoxin reductase 1)
- UCHL1 (ubiquitin C-terminal hydrolase L1)
- UGDH (UDP-glucose 6-dehydrogenase)

Decreased expression (126):
AGT AHR AK4 AKAP12 ALDH1A2 ARHGDIB ARID5B BCHE BGN C5 CAMK2N1 CCL20 CCL4 CD74 CDH2 CDH6 CDK1 CDKN2C CFH CFHR2 CFI CHL1 CMAHP COG2 COL1A2
COL3A1 CP CPB2 DCHS1 DNAJB9 DSP EAPP EIF2S3 EIF5A ERBB2 ERBB3 F2R FBN2 FDFT1 FGA FGB FGG FGL1 FXYD2 GATM GBP1 GC GDPD5 GLDC GLUD1
GOLT1B GRB14 H4C3 HLA-DQA1 HMGCR HMGCS1 HNMT HOXB2 IDH2 IFI16 IFITM2 IFITM3 IGFBP1 IGFBP7 IGKV1-5 IGKV4-1 INSIG2 ITIH2 ITIH3 ITM2C JADE3 KCTD12 KDELR3 KRT8 LAMP5
LPAR6 LUM LYPLA1 MAL MLANA MRPL15 MXRA5 NEDD9 NR2F2 NREP OXTR PAH PCCB PDHB PERP PFKL PLAT PLK2 PNMA2 POLR2L POSTN PSPH PTGS1 PXMP2 RARRES2
RBM3 RELN ROBO1 SLC2A10 SPTSSA SRGN ST6GAL1 SULF1 TBC1D9 TFPI2 TGFBR2 TGM2 THAP11 THBS1 THY1 TIMP3 TM4SF1 TMED7 TNFSF10 TSPAN4 TUBA1A TXNDC9 UCP2 UGT2B28 VCAM1
WSB1

Gene set: BRD-K88378636_withaferin-a_HEPG2_24_h_1.11_um
